# BRD-K76193256

Organism: Homo sapiens
Source: Harmonizome dataset LINCS L1000 CMAP Chemical Perturbation Consensus Signatures
Set type: small molecule perturbation
Association: gene-small molecule associations by differential expression of gene following small molecule perturbation
Measurement: gene expression by L1000 assay

Increased expression (6):
- NKAPD1 (NKAP domain containing 1)
- DPF3 (double PHD fingers 3)
- EPB41L5 (erythrocyte membrane protein band 4.1 like 5)
- FABP3 (fatty acid binding protein 3)
- EMILIN2 (elastin microfibril interfacer 2)
- CCR8 (C-C motif chemokine receptor 8)

Decreased expression (15):
- PUF60 (poly(U) binding splicing factor 60)
- CLCA4 (chloride channel accessory 4)
- CEACAM7 (CEA cell adhesion molecule 7)
- TPD52 (tumor protein D52)
- IGHMBP2 (immunoglobulin mu DNA binding protein 2)
- GUCY2C (guanylate cyclase 2C)
- HOXD13 (homeobox D13)
- ANKRD40CL (ANKRD40 C-terminal like)
- NR5A2 (nuclear receptor subfamily 5 group A member 2)
- SLC52A2 (solute carrier family 52 member 2)
- PANK4 (pantothenate kinase 4 (inactive))
- CSRP1 (cysteine and glycine rich protein 1)
- EXTL1 (exostosin like glycosyltransferase 1)
- KMT2D (lysine methyltransferase 2D)
- HOXB13 (homeobox B13)
